A549 THALIDOMIDE 100NM 24H
Homo sapiens, Enrichr library Sciplex Drug Perturbation Signatures 2025

Set type: genes differentially expressed after treatment with a drug or compound
Resource: https://jaspar.elixir.no/

Up-regulated or higher (500):
MYO5C, BAZ2A, TKT, NBDY, GNPDA1, KCTD3, ID1, COG5, AKR1C2, METTL16, CYB5D2, CACNA2D1, P2RY6, MTF2, MAGI3, PSMD2, KMT2D, RPS29, FAM13A, LPP, TMA7, USP32, TRIM56, AIFM1, CPLX2,
LY6E, HNRNPC, NUTF2, MASTL, TBC1D5, ANXA1, PPP1R15B, POLR1B, TFB1M, ACTR3B, FNBP1L, EIF3E, RMP64, ENOPH1, UBASH3B, PCLAF, GPC6, CCT3, ZNF618, FOXK1, TMEM132A, SNX8, USF2, TOP2A, PHKA1,
NAPEPLD, GTF3C1, TGFBR2, CUEDC1, GAPVD1, CLN6, ZNF367, MESD, AGAP1, LGALS3BP, HADHB, TRAPPC13, MYH9, CEP250, TRIM9, CNKSR3, PCDH9, ZBTB35, CDC42BPA, SRBD1, NCOA6, LINGO2, BICRAL, TAC4, FTH1,
S100A10, WWOX, EIF5B, TFAM, UBE2E2, LRPPRC, CEBPZOS, MYO10, ATP7A, SINHCAF, LYPLA1, RPS3, SRC, SYNJ2BP, PHF14, S100A4, ZNF292, GLS2, QRICH1, STRBP, RBM47, GPX2, RBPJ, PFN1, RTN3,
CBL, ATXN1, ASTN2, SSR2, SF3A3, DGKD, POFUT1, PACS1, ARGLU1, HNRNPA0, ERO1A, SLC45A4, ZRANB3, ATP9B, FCF1, ARHGAP18, NFIB, MTREX, IMMP2L, NR6A1, DLG1, PCDHB11, PRR11, FDPS, RPS15,
DYNC2I2, HNF1A, IGF2BP2, RFC4, TANGO6, SMG5, GMPS, SETD5, RPS27L, NSRP1, SMIM44, AGFG1, COX8A, RECQL, KRT8, HECTD1, SEC22A, DMWD, MLEC, RPS18, RBCK1, PPP1R12A, DENND4C, NQO1, DOCK4,
MCPH1, SMG1, ASCC2, THBS1, GFOD1, FAM135A, NCAPG2, MYOF, ATXN10, LARP4, DOCK9, EMP2, POLG2, FAAP20, PITRM1, TLK1, ADIPOR2, MCM9, ASPH, ALDH1A1, PTAR1, UTY, NSMCE2, TRAPPC10, MYRF,
MYLK, TANC2, POLR2L, AKR1B10, PMPCA, GPR135, MAGT1, TUBA1B, PJA2, RPL27A, PEX26, ITCH, PHF21A, HNF4G, RNF10, UBR3, GNE, ATXN2, LMNB1, IDE, SOX9, SAMM50, SSH2, PDZD8, GPBP1L1,
SLC39A11, KMT2C, CMTM4, M6PR, ZNF43, BRIP1, DNM1, RUNX1, CTNNBL1, RNF167, MEIS2, PPIB, GAPDH, SMARCA1, FRMD3, DNAJC1, IP6K2, ARFGEF3, KPNA2, PLS1, BRMS1L, ACTR1A, POLR1F, NR2F6, SHOC2,
FOXK2, DCAF6, DNAJC2, PRR12, WASHC5, GSTP1, FOXM1, DENND5B, JUP, VPS13A, RPL11, DIPK1A, RNF43, CAMK2G, MSANTD2, EMP3, EPRS1, BAZ1B, HMGN3, TTI1, BIRC5, TMPO, RAB10, WDR26, SCRN1,
NTAQ1, FOXP1, CCNF, KRT18, SERBP1, CHD4, ZBTB11, KCTD13, ZFYVE1, IRF3, SLC39A7, PDE3A, KIAA1328, COPB1, MYO19, NBEA, IFFO2, PRG2, SLC35F3, SLAIN2, ARRB2, BRD1, PRKD2, PCM1, R3HDM2,
PPA2, MEGF9, SERPINE2, SCD5, LDAH, RORA, SLC7A5, UBE4B, CMC2, PARD3, ATRX, UPF2, NUDC, NUP88, AKAP13, TNFAIP1, ATP6V1E1, RNGTT, CHST11, CKAP4, IARS1, NCAPD3, AGR2, ZC3H3, MSN,
TNPO1, CD81, NOP58, COG4, ANXA13, SLIT3, BOP1, ACYP2, SLC30A6, TUBGCP5, COX6A1, PRR5L, MAP3K2, LYRM2, VDAC3, PALB2, TRIM66, RPL10A, TGM2, SBNO2, FBXL20, RERG, EIF4G1, RPS19, MORC4,
ANO10, CTDSP1, MTDH, OST4, CPEB2, CHURC1-FNTB, STAT1, IFT54, NR3C1, DNAH14, OTUD7B, SRRM1, BZW2, LMNB2, SKP1, EXOC4, TSNAX, ABL2, ARRB1, AIG1, RPLP1, ZCCHC10, AKR1C1, ATP6V0A1, MRPL33,
ZRANB1, CDKL1, FRYL, PDE4B, UBE2S, ATAD2, NFIA, BASP1, MAP2K1, RNASE3, OSBPL10, PKM, NAA25, KRT81, VOPP1, PGGT1B, AGPS, AKR1C3, PPM1G, SPTBN1, KANK2, SRFBP1, GNPTAB, PTPRG, PACSIN2,
HIPK2, TEAD1, NDUFA10, NBAS, CYBA, GIGYF2, NEDD4L, ZNF839, HDAC4, DHX9, SAE1, CREB1, TMCC1, MARK2, PAWR, SLC44A1, SPIDR, RPS23, ITGA6, IGF1R, COL18A1, TACC2, HDAC8, TMEM41A, HSP90AA1,
KCMF1, CLBA1, TCF3, ANXA2, MBD5, GCLC, CCSER2, SIPA1L3, EEIG1, QSER1, NUP107, CENPP, PUM2, APRT, C2CD5, NIPAL3, SYT1, LUC7L3, ALDH3A1, ATP5F1B, PFDN1, NOD1, EIF2B3, PSME4, VIM,
SLC1A5, ANAPC16, PIAS1, SLC52A2, SUPT16H, OLA1, PRAG1, KRT7, STK39, FAU, PUDP, PBX1, KIF2A, HSPA8, SLC33A1, SYNGR2, SMC4, RPL39, ABTB3, MIGA1, DIAPH2, SEMA3E, BAZ2B, RPS21, FAM20B,
LIMCH1, AP2A1, EIF2AK2, UBE2E1, DDX56, XRCC3, PARP1, ACTR3, FBXW8, CDR2, DROSHA, RNF34, GMDS, TSPAN14, SUMO1, POLA1, EIF4EBP2, PTCD2, PAPOLG, WNK1, IVD, TUFM, H1-3, CEP55, DOCK7,
SANBR, DSPP, FADS2, DPYSL2, NCAPD2, COX5A, CLEC16A, CARHSP1, MMS22L, FZD6, ZNF302, TGFBRAP1, MATN2, TRIM28, PRXL2A, SAMTOR, FAF1, LRRC23, PEPD, SMYD3, INO80D, DHX29, RPL37, BCAR3, PRKCI

Down-regulated or lower (500):
FN1, SPINT2, RPS6KB1, SMG6, TTC19, RALGAPB, STAG2, PCYOX1, LIMD1, TNS3, PHF3, RBM6, AFG2A, TNRC18, PDIA3, NUP214, LPAR1, CDC42SE2, TTC3, HERC4, ACTR2, P4HB, BRAF, EXOC3, NCOA2,
NUMB, CNTNAP3, RNASE1, TRIO, CNOT1, CNTNAP3B, TOP1, LDHB, OSBP, ABR, CYP24A1, SESTD1, SMAD5, RBL1, LTBP3, VPS45, PLD3, RASA2, NFATC2IP, KDM6A, FCHSD2, MUC5B, POLK, PLXNA2, SH3D19,
PTPRA, FAM168B, ERC2, RPS6KA3, MPG, DYNC2I1, EPB41L1, PM20D1, IGF2BP3, SHTN1, HDGF, FILIP1, ZMYM2, NPRL3, UTRN, CD59, SPAG9, USP8, HSPA4, SLC20A2, CTNND1, NCOR1, VMP1, RPS27A, SLC25A3,
TLN1, ARFGEF1, PTK2, ZSWIM6, RPL35, VPS53, ATP1B3, TM9SF3, SLC30A7, ADAM10, WDR43, CSNK1A1, STK24, NR1D2, IKBKB, RBM4, SPATA6L, ZFHX3, PIK3C2A, YWHAQ, TRIM33, MUSK, CP, ENOSF1, TESC,
TUT4, AARS1, H3-3B, ABCC3, PRELID2, TATDN1, EVA1C, FOSL1, OS9, ENAH, PSEN1, HOMER2, ARHGEF28, FGD6, HSPA9, PHIP, NTRK3, PITPNA, RPS11, CRLS1, MAP1B, DLG5, CASTOR2, MAP3K21, PRMT3,
KANK1, RPL13A, ARHGAP5, SWAP70, CCNI, CEP192, RAP1GAP2, REV3L, MICU1, ABCC1, PDE4D, CRIM1, FNDC3B, WWP1, EDARADD, KLF13, RBBP4, NRP1, LRP10, JMJD1C, TNFRSF10B, RAB22A, INPP4B, SH3PXD2A, OXR1,
DNAAF9, CSE1L, ITGB1, WAC, ECPAS, ZFR, ALDH3A2, MRPL13, SKAP2, RARRES1, AFG3L2, SLTM, RPL18, NT5C2, DGLUCY, PDE7A, MRTFA, SPRED2, PLA2G4A, CEACAM6, ZNF33A, SEL1L3, CFH, PBX3, KMT5B,
GLDC, RNF145, TCF12, COPA, AP2A2, GCC2, MCU, PCDHB16, SQSTM1, PDE8A, PON2, ARHGAP35, ERC1, TBC1D15, AFF4, ALG8, CTSB, GXYLT1, KPNB1, BCL2L1, XPR1, TRAK1, PCNX2, LARP1, PATJ,
PER2, ARL6IP6, CEP350, ABHD2, MPHOSPH9, CPT1A, UBE2B, LARGE1, NUBPL, NTN4, CNTN1, ARL15, EPS8, SRSF10, B4GALT1, ELMO1, PARP4, IPO7, RICTOR, PTMS, TXNRD1, SMAD3, UBE2G1, SSR1, PPM1D,
ERBIN, TMED10, LMBR1, LUC7L, ABLIM1, MAP3K14, GFPT1, FAT1, CTSD, TRAPPC8, ATOSA, SLC38A1, HDLBP, CACUL1, DOCK10, CSGALNACT1, SBNO1, MGLL, VEZT, CSDE1, ITSN2, MAML3, EP300, RPL4, SLC12A2,
TFPI, KSR1, FNBP1, SPATS2L, ACTG1, SREK1, BMPR1B, CYFIP1, ARID1A, KDM4C, UGDH, GPCPD1, RPL12, ATAD2B, RHOQ, ERMP1, KIAA0319, HIP1, BMPR1A, BPTF, IFNAR2, THSD7A, MIS18BP1, UPF3B, POU2F1,
ZEB1, CDK8, ANKRD17, RBFOX3, PDXDC1, RBFOX2, SND1, PLAA, REST, VDAC2, BIRC6, METTL8, SMIM14, KDM5A, LRRFIP1, RSF1, IGFBP4, UBE2D2, ELF2, PRKCA, SLC22A3, CACNA1D, PDXK, POGZ, LMNA,
ETHE1, CTBP2, SHANK2, HP1BP3, CDC42EP4, PIKFYVE, MAU2, PTPRM, PAPPA, PCNX1, RBBP8, VCP, TADA2A, ZNRF3, FKBP1A, KLHL5, GRN, TENT2, RNF213, STAT6, PAPOLA, RAP1B, ARHGAP26, MAP3K20, PUS7,
MECP2, NAP1L1, LTBR, SPG11, STIM1, IKBIP, PPP2R2A, MEF2A, DFFA, PLCH1, NF1, PRKDC, PIGU, KIF13A, RPS6, RAB3GAP2, PTPN12, RBM39, IMMT, RPS7, SKIL, NFAT5, NLGN4Y, LRP6, MYO1E,
MINDY2, GSK3B, CEMIP2, SEC11A, BRD2, TAB2, BICC1, LRBA, XRN2, ANK3, SERINC5, GNAS, ZSWIM5, GRAMD1A, YIPF4, ZNF280D, LDLR, LAMC1, NUP210, UGGT1, SAMD8, CYRIB, TPI1, CALR, CA12,
GOLGB1, CANX, KYNU, URI1, MYADM, B4GALT5, ANKFY1, CUL1, HECTD4, HSP90AB1, TBC1D17, CAP1, CDK17, HIF1A, RRM1, KCNT2, AKR1A1, RPL28, DST, AGO2, PNPT1, ANAPC1, NPEPPS, VASP, RAB6A,
BTAF1, PLAUR, ZCCHC7, STAT3, CYSTM1, GBE1, RBM26, TRAPPC9, ABHD12, SMAD2, THSD4, LRRC28, SNX6, DCDC2, UBA2, LRMDA, NECTIN2, VPS35L, SEC23IP, L2HGDH, SERPINE1, PHACTR4, LMTK2, HNRNPL, NAT10,
ANO6, GOLGA4, CEP95, ATG7, UBXN7, ITGB1BP1, MLPH, VTI1A, TAPBP, ACTN1, LPGAT1, STAM2, EZR, NHP2, IPO9, HUWE1, KANTR, APLP2, RPRD2, BAIAP2L1, NFE2L2, ANKRD11, TBC1D22A, PHF12, TNRC6B,
VAC14, BLTP2, NRG1, ST6GAL2, TMSB10, BABAM2, CHORDC1, RNF19A, MFF, CAPNS1, SEPTIN6, PLCB4, LOC102724023, INTS2, IGSF1, SLC16A4, TMEM87A, UBE2Z, TMEM164, ZNF331, RTN4, PTMA, FASN, RAB1A, PCED1B,
USP34, PIR, IQGAP1, AKAP12, BCL2L13, TSC2, COQ8B, AGPAT2, KDM2A, GRB2, NAP1L4, EPB41L5, FNBP4, THOC2, LAMP2, RCC1, PLCB1, BICD1, OPHN1, YY1AP1, ETFA, CDC27, LITAF, NUP160, ZFP36L2
